Gene set: Pro-B Baf3 Tyrosine Kinases GSE111292 1
Species: Mus musculus
Database: Enrichr library RNAseq Automatic GEO Signatures Mouse
Study: GSE111292
Set type: genes differentially expressed between conditions of a GEO RNA-seq study

Up-regulated or higher (250):
P2rx1, Slc7a1, Rnf213, Lrp12, Actb, Ppbp, Atp2a3, Mpl, Csprs, Flt1, Pla2g4a, Spred1, Iars1, Ifi47, Pml, Nsf, Usp18, Ttc7b, Inf2, Eaf1, Actr2, Pstpip1, Usp24, Sh2b3, Selp,
Lgals9, Rrm2, Fat2, Smarca4, Lgmn, Fkbp1a, Pclaf, Slc16a6, Lmo2, Ifitm3, Irgm1, Ndrg1, Pkm, Sp100, Mcm5, Serpina3g, Cycs, Mast2, F2r, Hemgn, Vamp5, Usp1, Clu, St3gal4, Pfkp,
Ltb, Agpat3, Ybx1, Epsti1, Fermt3, Clspn, Dtx3l, Nrdc, Lonp1, Zdhhc21, Hyou1, Trafd1, Mef2a, Septin11, Ncoa7, Tmsb4x, Samd9l, Sypl1, Slc25a5, Dusp6, Tpm3, Adar, Sesn2, Oas3, Hspa5,
Slc1a5, Tln1, Adgrg1, Incenp, Rpn1, Hivep3, Lgals3bp, Psat1, Ttc39b, Slfn4, Hbb-bs, Gars1, Man2a2, Prkar2a, Stmn1, Galnt1, Bin2, Vasp, Septin9, Parvb, Id1, Plxnc1, Aurkb, Oas2, Actg1,
Clic4, Fen1, Gvin2, Fam111a, Amotl1, Stat1, Ctps1, Dnmt1, Dmpk, Trim30d, Tubb4b, Gsdmcl2, Dnm2, Slfn5, Trim25, Parp14, C3, Asf1b, Flt3l, Tpm4, Rap2b, Aars1, Manf, Polq, Fhip1a,
Actn4, Derl1, Ptpn12, Ubash3b, Mbnl1, Samhd1, Fnbp1, Asns, Hsp90aa1, Lars1, Tuba1c, Igtp, Mthfd2, Arhgef7, Tgtp2, Gbp7, Ifit1, Slc2a3, Lcp2, Dhx58, Ptgs1, Ccnd2, Dok2, Sla2, Tpm1,
Top2a, Rap2a, Psme2, Cbx5, Ndrg3, Slc20a1, Cd53, Cdca8, Lmnb1, S100a6, Pfn1, Tuba1b, Tuba8, Lyn, Oas1g, Rigi, Kpna2rt, Nasp, Ppp1r18, Helz2, Oas1a, Oasl2, Ube2l6, Actr3, Cap1,
Cxcr2, BC005537, Bcl2l1, Eif5a, Tgfb1, Tmem9b, Etv5, Akr1a1, Fgf23, Trib3, Cfl1, H2-T22, Dhcr24, Oaf, Rrm1, Dusp4, Aqp9, Hmga1, Uqcrq, Cox5a, Ran, Hmga1b, Hnrnpd, Gch1, Phgdh,
Tubb5, Ripor3, Ncapg, Cd69, Bst2, Nars1, Arrb2, Irf9, Rcc2, Zeb2, Ppa1, Uba7, Resf1, F5, Uhrf1, Fam3c, Nfkb1, Egfr, Sell, Trim30a, Hk3, Itgal, Coro1a, Prelid3b, Tk1,
Lims1, Rsu1, Ifi27, Etv6, Fyb1, Mpzl1, Vcl, Fhl3, Mtdh, Hhex, Gm5641, Parp9, Itga6, Itga2b, Mapkapk2, Irf7, Ehd2, Stat2, Atf5, Jak1, Rap1b, Xpo1, Mtap, Il18rap, Isg20

Down-regulated or lower (250):
Maml3, Gse1, Itga4, Rab38, Vim, Bhlhe40, Rbm38, Ccdc88a, Tgif1, Samtor, H1f2, Calr, Cebpe, Dnase2a, Sipa1l1, Gclm, Ern1, Pik3c2g, Itsn1, Net1, Rab44, Atp6ap2, Mylk, Fnip1, Gm11843,
Arhgef18, B3galnt2, Far2, Ptpn14, Idh1, Arl4a, Ctnnb1, Mtss1, Lamp2, Irak3, Tsc22d1, Lpin2, Zfp655, Hexb, Zfp652, Dtx3, Atg12, 5031439G07Rik, Nadk2, Sgpl1, Plac8, Atp8b4, Sord, Slc71a2, RP24-560O24.2,
Fut8, Greb1, Taf4b, Orai2, Pcmtd2, Nisch, Clk1, Gadd45a, Osbpl3, Plek, Muc13, Ap3s1, Ncoa4, Arfgap3, Ypel3, Irf2bp2, Xylt1, Gda, Dock10, Pink1, Ftl1, Ccr2, Rin3, Ctsd, Nme7,
Heg1, Pdzk1ip1, Iqgap2, Zmiz1, Hbp1, RP23-281F13.1, Erbin, Tfr2, Creg1, Mxd4, Tcn2, Cd47, Add3, Rsrp1, Nopchap1, Col5a1, C1s1, Slc38a6, Lbh, Psap, Sptbn1, Aff1, Sgms1, Nnt, Eeig2,
Pnpla7, Gm44245, Mc5r, Tnfaip8, Cmtm7, Trim58, Calcoco1, F10, Plxdc1, Spta1, Ddb1, Cxcr4, Gli2, Acsl1, Paqr8, Klf1, Gss, Mbtd1, Igf2r, Hectd1, Anxa1, Ddx17, Lgr4, Nin, Acss2,
Ptprc, 1700025G04Rik, Gpr141, 2410002F23Rik, Igfbp4, Fut7, Ifitm1, Rgl1, Cd63, Scd2, Abhd4, Ankrd12, Syngap1, St8sia4, Gzmb, Cux1, Eef2k, Nfe2, Sox6, Abtb1, Csgalnact2, Runx1, Ttc39c, Gab2, P2rx7,
Muc6, Aff3, Gga2, Uap1l1, Cpne2, Kazn, Ttc3, Pnisr, Ogt, Manba, Cyp11a1, Tap2, Fam107b, Zfp862-ps, Gcnt1, Pten, Tex2, Mroh1, Hgfac, Myb, Ccdc88c, Osbpl1a, Csf2rb2, Ifngr1, Sat1,
Rnf125, Pde3b, Stim2, Tnfrsf14, Xpc, Cpt1a, Dock8, Noct, Ikzf2, Abca1, Spn, Clk4, Ahnak2, P2rx4, Cst7, Rab37, Tbc1d2b, Gigyf1, Pdcd4, Ankrd16, Abca2, Havcr2, Apmap, Adgra3, Nr1d2,
Arsb, Nrip1, Crebrf, Osbpl8, Flcn, Usp11, Gria3, Kdm3a, Mia2, Arhgap28, Dapp1, Ak3, Ramp1, Cd44, Tpp1, Fgl2, Renbp, Gypc, Runx2, Kifap3, Ivns1abp, Klhl24, Tmem131l, Tcp11l2, Ss18,
Gfod1, Itgb7, Bcl2, Bckdha, Gng12, Slc18a2, Zbtb16, Stab1, Insig1, Wdr12, Trp53inp1, Prkca, Csf2rb, Tmem51, Tmt1a, Scin, B4galt1, Gorab, Klf6, Cdk6, Gaa, Rfc2, Spns3, Cdkn1b, Man1a
